Organism: Homo sapiens
Source: CM4AI KOLF21J CRISPRi Gene Perturbation Atlas, Harmonizome

Up-regulated genes (223):
A3GALT2 ACKR2 ADAM7 ADAMTSL1 ADAT3 AKNA ALKBH8 ALLC AMPD3 ARGFX ARMS2 ASB4 ATP13A5 ATXN7L1 BDKRB2 BIRC3 BNC1 C11orf42 C1orf141 C1orf162 C1QTNF9B C20orf202 C2CD4C CACNG3 CALHM1
CARD6 CATSPERD CCDC197 CCDC34 CCDC71L CELA1 CFAP221 CHCT1 CHRNA1 CIDEC CKM CLCA1 CLDN14 CLEC18A CLHC1 CLRN2 CNTFR COMP COX8C CTDNEP1 CYP26C1 CYP2C9 DDTL DDX43 DHRS9
DSPP EDN3 EGFL7 ELOVL3 ELP3 EML4 ENTPD3 EPGN ERLIN1 EXOC3L4 FCER2 FNDC9 FOXN4 FUOM GCH1 GLG1 GNG11 GOLGA1 GOLGA8Q GPAT2 GPR179 GPR35 GRK1 GSG1 H1-8
H2BK1 H2BW1 H2BW2 HELT HERPUD1 HORMAD1 IDO2 IFT38 IGSF22 IL1RN IL36B IL5RA INSM2 IQSEC1 ITPKA KAT2B KBTBD13 KLLN KRAS KRT15 KRT24 LCN10 LHB LMO7 LPCAT4
LY9 MAB21L1 MAGEB17 MAGEB3 MAP2K4 MED31 MIS18A MOS MRPL16 MS4A12 MTLN MUC20 NANOS2 NDRG1 NLRP11 NOL9 NPIPB8 NRN1 NTRK2 NUDT3 NUGGC NXNL1 NXPE1 NXPE2 ODAPH
OPN1LW OR10AG1 OR13G1 OR2L2 OR52H1 OR52N5 OR6N1 OR9H1 PABPC1L2A PASD1 PCDHGA2 PCSK1 PDCD1LG2 PIGG PIGZ PLEKHG7 PLIN1 PNPLA1 POC1B-DUSP6 POSTN POU4F3 PPM1A PPP2R2D PRDX1 PRG3
PRKACG PSAPL1 PTK7 RAD51AP2 RFPL2 RLN3 RNLS RRN3 RTL5 RTN3 SAA4 SAXO5 SCNN1D SCRT1 SEC13 SELENOW SERPINB2 SLAMF1 SLC10A5 SLC17A6 SLC22A11 SLC22A25 SLC25A10 SLC35G1 SLC38A3
SLC51B SLC6A15 SMPD1 SOST SPAAR SPATA22 SPATA31E1 SPATA31H1 SPMAP1 SPNS3 SPRN SPRR1B SQOR ST6GALNAC2 STEAP4 STMND1 STXBP1 TAFA1 TAS2R1 TECPR2 TEKT1 TEKTL1 TH THEMIS TINAG
TMA7B TMPRSS3 TNFRSF13B TNFSF8 TNIP3 TNS4 TOMT TPPP TPPP3 TRIM62 TRIM77 TSEN15 TSLIG2 UBE2M UNC45B VAV1 VN1R2 VSTM2A VWA3B WNT8B ZACN ZCCHC12 ZNF534

Silenced gene: H3-4
